Deconstructing Stepwise Conversion Micrornas GSE154178 1
Homo sapiens, Enrichr library RNAseq Automatic GEO Signatures Human

Study: GSE154178
Set type: genes differentially expressed between conditions of a GEO RNA-seq study

Up-regulated or higher (250):
ABHD4, ACAA2, ACTB, ACVRL1, ADAMTS6, AGTRAP, AIFM2, AK2, ALG2, ANKRD40, ANO10, ANO6, APBA3, ARFGEF2, ARFIP1, ASB1, ASCC2, ATG7, ATOSB, ATP2A3, ATP7A, B3GNT2, CC2D1B, CCDC86, CCL2,
CCL20, CCNDBP1, CD164, CD276, CD2AP, CD55, CDC27, CDCP1, CDK4, CDV3, CFL2, CHIC2, CHUK, CLDND1, CMTR2, COL8A1, COX7A1, CREB5, CRTC3, CSF3, CSRP1, CST2, CXCL1, CXCL6, CYB5R2,
DCTD, DDX21, DHRSX, DNAJC1, DOCK5, DUSP1, DVL2, E2F4, EAF1, ECH1, EHD4, EMP1, ENOX2, ERCC1, ERF, FADS3, FAM114A2, FAM120A, FAM167A, FDPS, FLOT2, FNDC3B, FSTL3, FURIN, G0S2,
GALNT10, GCC1, GCH1, GK, GLTP, GNA13, GSS, GXYLT1, H6PD, HADHB, HAS1, HLCS, HMGA1, HSD11B1, ICAM1, IGFBP6, IL11, IL6, INHBA, IQCK, IRF1, ITPR3, ITPRIP, KATNA1, KMT5A,
KYAT3, LAMB3, LDLR, LIMS1, LMAN1, LRRC8C, LYSMD3, MAD2L2, MAPRE1, MDK, MFSD6, MICAL2, MMP9, MRPL49, MSMO1, MT1A, MT1E, MT1L, MTHFD2, MTMR6, MYL12A, MYO10, NAMPT, NAMPTP1, NECAP2,
NFE2L1, NIBAN1, NPM3, NR3C1, NR4A1, NRP2, NSMAF, NT5E, NTAN1, NTM, OAF, OLAH, OXSR1, PAQR5, PDLIM4, PFKFB3, PGM2, PID1, PLAUR, PLIN3, PLOD3, PLP2, PNP, POFUT2, POLR1F,
POU2F2, PPIF, PRDX6, PSMD5, PTER, PTGIR, PTP4A2, PTPN1, PTPRN, PYCR1, QKI, RAB11FIP5, RAB38, RAB5IF, RAC2, RASSF3, RBM47, RECQL, RELA, RFX8, RHBDD1, RHOG, RPL28, RRAS2, S100A11,
S100A13, S1PR2, SAT1, SDC4, SDCBP, SEC14L2, SEPTIN10, SERINC2, SERP1, SERPINB8, SGMS2, SH2D4A, SH3KBP1, SIL1, SLC15A4, SLC16A1, SLC17A9, SLC25A43, SLC30A7, SLC31A1, SLC31A2, SLC39A14, SLC39A9, SLC50A1, SLC71A1,
SNAP23, SNX9, SPINT1, SPOPL, SPTY2D1, SRF, ST3GAL1, STARD4, STC1, STOM, SUSD6, TAB2, TFPI2, TFRC, TGDS, TIMP1, TINAGL1, TM4SF1, TMBIM1, TMEM154, TMEM158, TMEM214, TMEM39A, TMEM87B, TNFAIP6,
TNFRSF11B, TNIP1, TOM1L1, TOMM34, TOR4A, TPD52L2, TRIP10, TRNP1, TSC22D4, TUBA1C, TXNDC5, TYK2, UAP1, UBA6, UGDH, UHMK1, ULBP1, UNC5B, USP53, VAMP7, VEPH1, VPS37C, WARS1, WTAPP1, ZNF410

Down-regulated or lower (250):
ABCA7, ACVR1B, ACVR2A, ACVR2B, ADAM22, ADGRA3, AKAP5, ALDH5A1, AMBN, ANK2, ANKRD34A, ANKRD46, ASB13, ATP6AP1, ATP6V0A1, ATP6V0E2, ATP9A, ATRNL1, ATXN7L3B, BCL7A, BRI3BP, BTRC, C2CD5, CADM4, CAMK2G,
CAMK4, CASTOR3P, CD14, CDK5R1, CDS1, CDS2, CGREF1, CHML, CILK1, CLCN4, CLEC16A, CLMN, CLN8, CNTN1, CNTNAP1, COL4A6, COQ10A, CORO7, CPE, CPEB3, CTD-2554C21.2, CTSF, CXADR, CXXC4, DBP,
DCAF7, DCLK2, DENND5B, DGCR8, DGKD, DHRS2, DICER1, DIPK1B, DNAI3, DNAJC6, DNM3, DNMT3A, DOCK4, DPY19L2P2, DSTYK, ENO2, ENPP5, ERBB4, ERC2, EVL, EYA1, FAM131B, FAM184A, FAM217B, FAM234B,
FAM3C, FBXL19, FBXO21, FBXO41, GABBR1, GALNT16, GAN, GDF11, GM2A, GOLM1, GPC2, GPRIN3, GRIA4, GTF2IP4, HACE1, HEPH, HHAT, HS6ST1, HSD11B1L, INPP5A, INSYN1, IP6K2, KBTBD7, KCNN1, KIAA0319L,
KIAA0513, KIF1A, KIF3C, KIF5A, KIF5C, KIT, KLHDC3, LGALSL, LRRC20, LSAMP, MACROH2A1, MAP2, MAP3K10, MAPRE2, MATCAP1, MDH1B, MEGF9, MEX3B, MMP15, MT1F, MTHFR, MTURN, NBEA, NCAM1, NDNF,
NDRG4, NEFL, NIPAL3, NKIRAS2, NLK, NOL4L, NPTX1, NREP, NRXN2, NSF, NSMF, NTNG2, NUP210, OGDHL, ORMDL3, OXCT1, PACS2, PAK5, PCDH7, PCDH9, PCDHGB3, PCDHGB5, PCSK1N, PCYOX1L, PDXP,
PFKFB2, PIK3C2B, PIK3R2, PIP4K2B, PLCB4, PLCXD1, PLCXD2, PLEKHB1, PLPPR4, PLS1, PODXL2, PPFIA4, PPL, PPM1H, PPM1L, PPP1R12B, PPP1R9A, PTBP2, PTGR3, RAB15, RAB3A, RALGAPA1, RAPGEFL1, RASSF4, RFLNB,
RHOBTB2, RIC3, RIMS3, RMND5A, RNF157, RNFT2, SBK1, SCAMP1, SCAMP5, SCN2A, SEC61A2, SECISBP2, SEMA3E, SEMA6B, SEPTIN3, SERPINI1, SH3GL2, SHTN1, SLC23A2, SLC25A23, SLC25A44, SLC26A11, SLC35B4, SLC38A7, SLC4A8,
SLITRK5, SMARCD3, SMIM10L2A, SMIM13, SNAP91, SORL1, SRD5A1, SRGAP3, STIM2, STK33, STRBP, STX1B, SUGP2, SUN1, SYNGR1, SYT11, TCEAL5, TET1, TET3, THRA, TMEM170B, TMEM229B, TMEM245, TMEM38A, TMEM63B,
TMEM65, TMEM8B, TMOD2, TOM1L2, TRIB2, TSHZ1, TSPAN7, TTC13, ULK3, VOPP1, VPS26B, VSTM2L, WASF3, YPEL1, ZBTB18, ZBTB22, ZBTB37, ZCCHC12, ZNF33A, ZNF33B, ZNF385A, ZNF483, ZNF512, ZNF512B, ZNF652
